MI-2
Homo sapiens, Enrichr library LINCS L1000 Chem Pert Consensus Sigs

Set type: genes differentially expressed after treatment with a drug or compound
Resource: https://maayanlab.cloud/sigcom-lincs/#/Download

Up-regulated or higher (245):
ABHD11, ACTN1, AFG2B, AK4, AKAP8, AKIRIN1, ALDH1A2, ALDOA, ARPC1B, ARPC5L, ASCL1, ASRGL1, AZU1, BATF3, BAX, BRD2, BUD23, BYSL, CA12, CCDC47, CCDC85B, CCDC86, CCNB1IP1, CCT2, CDC25A,
CDC6, CDH3, CFAP298, CHD7, CHEK1, CHFR, CITED1, CLDN3, CLEC11A, CORO1A, CRABP2, CRK, CRLF1, CSNK1A1, CST7, CTPS1, CTSG, CXCL1, CXCL5, CXCL8, DCAF16, DDX21, DEFB1, DHRS3, DIRAS3,
DKC1, DLST, DNAJC2, DNAJC7, DSCC1, E2F2, EIF3I, EIF4EBP1, ELANE, EMC8, EMD, EMX2, ENO2, ERAP2, ERP29, EXOSC2, EXOSC4, EXOSC9, F12, FAM216A, FARSA, FKBP10, FKBP14, FPGS, FUS,
G0S2, GAL, GATC, GNL3, GRB7, GRWD1, GTPBP8, GYG1, HBD, HIRA, HNRNPA0, HPRT1, HSPA5, HSPB1, HSPH1, IDH2, IER3, IFRD2, IGFBP2, IRX5, ISG20L2, JADE1, JMJD6, JUN, KHDRBS3,
LRRC23, LTBR, LTF, LYZ, MAK16, MAMLD1, MBP, MED6, MLF1, MNDA, MPO, MRPL4, MRTO4, MS4A3, MYBL2, MYDGF, MYO5C, NAA15, NES, NIP7, NKG7, NMB, NOC3L, NOP16, NPM3,
NQO1, NUFIP1, ODAM, ODC1, OGFOD1, P4HB, PA2G4, PACSIN3, PARL, PCBP4, PDIA3, PDSS1, PER2, PITPNC1, PLAUR, PLBD1, PLEKHJ1, PLIN3, PLPP3, PMM2, PNO1, POLG2, POLR1E, POLR2I, PPIB,
PPID, PPP1R14B, PRMT1, PRPF19, PRPF4, PRR7, PRTN3, PSMB8, PSMD3, PSMD5, PSMG1, PSPC1, PTGES, PTPN6, PUF60, PUM3, PUS7, PWP1, PYCR1, RAB27A, RAC3, RAD23B, RAD51, RBM3, RCN1,
RETREG1, RFC2, RFC5, RNASE2, RNF167, RNH1, RPP40, RPS6KA1, RRP15, RSL1D1, RXYLT1, S100A7, S100A8, S100A9, SACS, SCARB1, SDC2, SDF2L1, SINHCAF, SLC31A1, SLC39A4, SLC4A1, SLC5A6, SLC7A1, SLC7A11,
SMARCD2, SNRPD1, SPATS2, SRPRB, STAT3, SYNGR2, TEAD4, TENT5C, TEX10, TGFA, TIPIN, TKT, TMEM87A, TNFRSF12A, TOE1, TOR3A, TPM4, TSEN2, TTF1, TUBD1, TWF2, U2AF1, UBE2S, USP14, UTP14A,
VAMP8, VLDLR, VWA5A, WDR3, WDR43, WDR74, XPO4, YBX3, YME1L1, YRDC, ZMYM2, ZNF107, ZNF140, ZNF274, ZNF428, ZNF430, ZNF44, ZNF544, ZNF91, ZYX

Down-regulated or lower (242):
ADGRG2, PTPRC, RCBTB2, COLEC12, TFAP2A, SLC4A4, MICAL2, TRIB1, TENT4A, SPINK2, STX7, CCNB1, FAT4, ADAR, CLEC2B, GLRX, SCPEP1, GIMAP6, PIEZO2, IFI27, ITM2A, KHNYN, PLS3, DAPK1, TSPAN7,
FNBP1, CD93, NDUFB1, SPARCL1, CDH5, LY96, LUM, FOXN3, ARNT2, ASPN, DDX17, CCN1, COL11A1, GIMAP4, DMD, DPYSL2, IFIT1, IFI44, ASPM, PEG10, COL14A1, RSAD2, PCMTD2, LEPROTL1, SESN1,
HBP1, ALOX5, APLP2, BTG2, CD36, MN1, RALB, EXT1, CAV1, NOTCH2, EZH1, FOXO4, MMP2, ITPRID2, IRS2, CHN2, FMOD, SYNPO, ADH1B, CCNG2, COL5A2, ACTA2, SV2B, DKK3, LPAR6,
CXCR4, AQP1, YPEL5, GNG11, SMC1A, MDFIC, CBLB, CRIP1, VAMP1, PAPSS2, ACKR3, LUC7L3, PTGIS, GJA1, PTTG1, PNISR, LGR4, DCN, GAS1, OAS2, PLEKHM1, RHOBTB3, GSTM3, OAS3, AHR,
CYP26B1, ITM2B, HSD17B11, C7, LANCL1, MARF1, EVI2A, KLHDC2, DNAJA3, OGT, MYO1D, GPNMB, ISG15, THBS1, GBP2, ATP8A1, THBS2, OLFM1, TRIM22, SIDT2, ENPP1, GAS7, OAS1, BEX1, MET,
RGS5, SPARC, RGS1, SEMA3C, TIMP3, PTGER4, WASHC4, DMTF1, CXCL10, HLA-DRA, CLEC7A, NCOA2, SLC35E2B, PPP3CA, SNAP25, ARHGAP29, NUSAP1, TTC3, CLIP3, MYOF, TFPI, SEC14L1, DPYD, MEIS1, SYT1,
MEST, NIT1, CADM1, RB1CC1, GPATCH8, LHFPL6, CEACAM7, CXCL14, DLC1, HOPX, CYTH1, BICC1, TNS3, LMO3, RABAC1, CALCOCO1, FABP4, COL1A2, HSD17B2, TAGLN, PCK1, HPGD, ACAA1, CDKN2C, NBR1,
SLC26A2, COL3A1, SELENOP, PDGFD, MAF, IFI6, LIPA, GCNT3, ANGPT1, KCTD9, GNAI1, EMP1, TLE4, DOCK9, UBR4, RGS13, HLA-DPB1, MTUS1, ABCA8, EGR3, PLSCR4, SLC38A2, CLIC5, TMSB15A, SPP1,
BRD8, CD52, PNMA2, CDK19, SGK1, TPP1, PRSS3, BTBD3, HLA-DPA1, PLAGL1, TIMP1, ANXA1, PLXNC1, ENTPD4, WDTC1, ITGAM, CLDND1, CD69, DDX60, IGF2BP3, SEMA6A, POSTN, EGR2, SELL, FBLN1,
CEACAM1, MBNL2, RAB5B, IFI44L, FRZB, PLXNB2, CTSA, VCAM1, PELI1, SIK1, FN1, APOD, FAM8A1, TCTA, COL15A1, TSPAN13, DDR2
